Organism: Homo sapiens
Source: Enrichr library RNAseq Automatic GEO Signatures Human
Set type: genes differentially expressed between conditions of a GEO RNA-seq study

Up-regulated or higher (250):
ABCB5, ACSS3, ACY1, ADAM23, ADAMTS17, ADGRB3, ADGRL2, AKAP11, AMPH, ANKS1A, ANKS1B, ANO10, APOLD1, ASAH1, ASPH, ATF4, ATM, ATOH8, ATOX1, ATP1A1, ATP2B4, ATP5MC3, AZGP1, BACE2, BCAS3,
BIRC7, BOD1, CA14, CACNA2D1, CAPN3, CDH19, CEP192, CEP70, CFAP61, CGGBP1, CHL1, CLCN4, COL19A1, COPA, CPS1, CRISPLD1, CRTAP, CRYL1, CTXND1, CYP19A1, CYP2AB1P, CYP4V2, DAP, DCT, DCTN4,
DIAPH2, DIP2C, DNAJA3, DNAJC10, DNAJC15, DNASE2, DSTYK, DYM, EIF3C, EIF4EBP1, EMB, ENOSF1, EPB41L3, ERBB3, ERGIC1, EXOC4, FAHD1, FARP2, FBH1, FBXL17, FBXW8, FKBP10, FKBP9, FRG2DP, FSTL1,
FTL, GABRA5, GABRB3, GABRG3, GALNT3, GANAB, GARS1, GCDH, GNPTAB, GPALPP1, GPM6B, GPNMB, GPRC5B, GRAMD4, GRB10, GSTP1, GTF3A, GYG2, GYPC, HADHA, HCN1, HDAC4, HGSNAT, HPS4, IDH1,
IFT88, IGSF11, IL17D, INHBE, INKA2, INPP5B, ITGA4, ITGAV, ITGB3, ITIH5, KCNAB2, KLF9, LAMA4, LDB3, LGI3, LMAN1, LMBRD2, LOC102724560, LRRCC1, LSAMP, LTBP1, MAFF, MAGED2, MAGI2, MAN2B1,
MAP2, MBD2, MCCC1, MFSD6, MGAT5, MIB1, MIMS2, MIPEP, MLANA, MMP14, MMP16, MTRNR2L6, MYO10, MYO1D, NBEA, NELL2, NFATC2, NFKBIZ, NHLRC3, NOMO1, NOMO2, OLFML2A, OXCT1, PAQR8, PARP4,
PARVB, PBRM1, PCDHB13, PCDHB15, PCDHB16, PCDHB6, PCK2, PCMTD2, PFKFB4, PGM1, PHGDH, PHYKPL, PIEZO2, PIGN, PIR, PKNOX2, PKP1, PLAT, PLBD2, PLXNC1, POLR1D, PRKCD, PROS1, PROSER1, PSPH,
PTGS2, PTPRM, PTPRZ1, PXK, R3HDM2, RACK1, RAD23A, RALBP1, RIPK4, RNF130, RPL4, RPS6KA2, RXRG, S100B, SARS1, SCARB1, SCCPDH, SCG3, SELL, SEMA3D, SEMA5A, SEMA6A, SEPHS2, SEPTIN10, SERPINB6,
SETDB2, SGCD, SIRPA, SLC1A4, SLC24A5, SLC27A3, SLC5A12, SLC67A1-AS, SLC9A9, SLFN5, SMARCD1, SNRPN, SOHLH2, SPRY4, ST6GAL1, ST6GALNAC3, ST8SIA1, STAC3, STAT6, STK32A, SUMF2, SV2A, TBC1D14, TBC1D5, TLE5,
TMEM106B, TMEM163, TMEM185B, TMTC2, TNFRSF19, TNS1, TPT1, TRAK2, TRAP1, TRIM2, TRIM63, TRMT9B, TTL, TYRP1, UNC13A, VAT1, VPS35L, VSTM2B, VWA8, WIPF1, XYLT1, ZC3H13, ZDBF2, ZKSCAN1, ZNF773

Down-regulated or lower (250):
ACSL1, ADAMTS4, ADM, AK1, AK4, AKAP12, ALCAM, ALDH3A2, ALKBH5, AMIGO2, AMOTL2, ANXA1, APBA2, ARHGEF28, ARID5B, ARMCX1, ARRB2, ARRDC4, ARSJ, ATP1B1, AXL, BAG3, BCL2L1, BST2, CASP4,
CCDC6, CCN1, CCND1, CD40, CD68, CD74, CDC42EP4, CDKN1A, CDKN2AIP, CEMIP, CENPV, CNN2, CRIM1, CRK, CSRNP1, CSRP2, CUL1, DACT1, DCBLD2, DCLRE1A, DDAH1, DDR1, DENND5B, DKK1, DNAJB1,
DNMBP, DRAP1, DUSP10, DUSP5, E2F8, ECM1, EEF1A2, EHD3, EMILIN1, EML6, EMP1, ENC1, EPN2, ERCC6, ERRFI1, EXT1, EZR, F2R, F2RL1, FADD, FAM111B, FAM20C, FAT1, FBXO27, FERMT2,
FGF13, FLCN, FN1, FOSL1, FOSL2, FOXC1, FOXD1, FRMD4A, FRMD6, FXR2, GADD45A, GADD45B, GEM, GEMIN4, GPAM, GPAT3, GPRC5A, HASPIN, HBEGF, HDAC9, HHAT, HIF1A, HLA-B, HLA-DPB1, HOXB2,
HPS5, HSBP1L1, HSPA1A, HSPA1B, HSPA4L, HSPB8, IER3, IER5, IL7R, IPO7, IRF6, ITPRIP, JMJD1C, JUN, KCNH1, KCNMA1, KCNN4, KHDRBS3, KIAA1217, KIF6, KLF5, LARP4, LDAH, LIF, LIMA1,
LMCD1, LRATD2, LRRC37A16P, LYPD1, MAF, MAP2K3, MARCKS, MET, MID1, MRM3, MXRA7, MYEOV, MYH13, MYOF, NAP1L4, NAV3, NDRG1, NEFL, NEO1, NGFR, NLRP2, NOX4, NR0B1, NRIP3, NRP1,
NTF3, NUAK1, OSBPL10, P2RX5, P4HA2, PAFAH1B1, PALM2AKAP2, PAQR3, PDGFC, PDK4, PDLIM1, PDP1, PFKFB3, PHLDA3, PHLDB2, PLCE1, PLD6, PMEPA1, PPIF, PPP4R3A, PRRX1, PTPRF, QPCT, RAB15, RAB27B,
RAPGEF2, RASAL2, RBM47, RGS2, RHOB, RPS6KA5, RRAS2, RTL6, RYBP, S100A16, S100A4, S100A6, SACK1G, SALL1, SCO1, SERTAD1, SERTAD2, SERTAD4, SET, SFRP1, SGMS1, SGMS2, SHROOM2, SHTN1, SIRT1,
SIX1, SIX4, SLC2A1, SLC30A1, SLFN12, SLK, SMAGP, SMURF2, SNAPC1, SPECC1, SPOCD1, SPOCK1, SYT14, SYTL2, SYTL5, TBC1D12, TBC1D4, TENT5A, TFAM, TGFA, TGFBI, THBS1, TIAM1, TJP2, TMED7-TICAM2,
TMEM11, TNFAIP3, TNFRSF21, TOB1, TOP3A, TPM1, TRIM8, TTC7A, TUBB2B, TXNIP, UBB, UBE2H, UGT8, UHRF1, USP38, USP47, USP53, WNT5A, YOD1, ZFP82, ZNF365, ZNF518B, ZNF542P, ZNF844, ZSCAN18

Set: Orchestrated Hijacking Accelerated Nts GSE136338 1
Study: GSE136338
